# Sodium Salicylate_J82

Organism: Homo sapiens
Source: Harmonizome dataset Tahoe Therapeutics Tahoe 100M Perturbation Atlas
Set type: drug perturbation
Association: gene-drug perturbation associations by differential expression of gene following drug perturbation
Measurement: gene expression by RNA-seq

Sodium Salicylate perturbation in J82 cell line (Tahoe Therapeutics)

Increased expression (100):
- FTH1 (ferritin heavy chain 1)
- SERPINE1 (serpin family E member 1)
- INTS6 (integrator complex subunit 6)
- FLNA (filamin A)
- EXT1 (exostosin glycosyltransferase 1)
- ERBIN (erbb2 interacting protein)
- PDLIM5 (PDZ and LIM domain 5)
- VCL (vinculin)
- ZSWIM6 (zinc finger SWIM-type containing 6)
- DCBLD2 (discoidin, CUB and LCCL domain containing 2)
- NEDD4L (NEDD4 like E3 ubiquitin protein ligase)
- MICAL2 (microtubule associated monooxygenase, calponin and LIM domain containing 2)
- CRIM1 (cysteine rich transmembrane BMP regulator 1)
- HSP90AA1 (heat shock protein 90 alpha family class A member 1)
- PODXL (podocalyxin like)
- UACA (uveal autoantigen with coiled-coil domains and ankyrin repeats)
- BCL2L1 (BCL2 like 1)
- NRIP1 (nuclear receptor interacting protein 1)
- SH3RF1 (SH3 domain containing ring finger 1)
- ASPH (aspartate beta-hydroxylase)
- MYH9 (myosin heavy chain 9)
- TLE4 (TLE family member 4, transcriptional corepressor)
- KPNA4 (karyopherin subunit alpha 4)
- MSN (moesin)
- TEAD1 (TEA domain transcription factor 1)
- COL5A1 (collagen type V alpha 1 chain)
- STARD13 (StAR related lipid transfer domain containing 13)
- ACTN1 (actinin alpha 1)
- PLOD2 (procollagen-lysine,2-oxoglutarate 5-dioxygenase 2)
- HIVEP3 (HIVEP zinc finger 3)
- ASAP1 (ArfGAP with SH3 domain, ankyrin repeat and PH domain 1)
- TPM3 (tropomyosin 3)
- NAV1 (neuron navigator 1)
- IQCJ-SCHIP1 (IQCJ-SCHIP1 readthrough)
- FHIT (fragile histidine triad diadenosine triphosphatase)
- ITGA3 (integrin subunit alpha 3)
- L1CAM (L1 cell adhesion molecule)
- EFNA5 (ephrin A5)
- DOCK5 (dedicator of cytokinesis 5)
- SLIT2 (slit guidance ligand 2)
- RAD51B (RAD51 paralog B)
- HIVEP2 (HIVEP zinc finger 2)
- DDAH1 (dimethylarginine dimethylaminohydrolase 1)
- NCOR2 (nuclear receptor corepressor 2)
- CEMIP2 (cell migration inducing hyaluronidase 2)
- AGAP1 (ArfGAP with GTPase domain, ankyrin repeat and PH domain 1)
- RIMS2 (regulating synaptic membrane exocytosis 2)
- PPP1R10 (protein phosphatase 1 regulatory subunit 10)
- FLNB (filamin B)
- SYNE2 (spectrin repeat containing nuclear envelope protein 2)
- PRRC2A (proline rich coiled-coil 2A)
- NABP1 (nucleic acid binding protein 1)
- APLP2 (amyloid beta precursor like protein 2)
- GALNT18 (polypeptide N-acetylgalactosaminyltransferase 18)
- SEPTIN9 (septin 9)
- TUFT1 (tuftelin 1)
- SMAD3 (SMAD family member 3)
- EPG5 (ectopic P-granules 5 autophagy tethering factor)
- KLF12 (KLF transcription factor 12)
- MYO1E (myosin IE)
- PDE4D (phosphodiesterase 4D)
- SAMD4A (sterile alpha motif domain containing 4A)
- CAPZB (capping actin protein of muscle Z-line subunit beta)
- EEF2 (eukaryotic translation elongation factor 2)
- MPRIP (myosin phosphatase Rho interacting protein)
- PCLO (piccolo presynaptic cytomatrix protein)
- DST (dystonin)
- MB21D2 (Mab-21 domain containing 2)
- IMMP2L (inner mitochondrial membrane peptidase subunit 2)
- GLS2 (glutaminase 2)
- SEMA5A (semaphorin 5A)
- VMP1 (vacuole membrane protein 1)
- PLEC (plectin)
- TSC22D2 (TSC22 domain family member 2)
- RRM2 (ribonucleotide reductase regulatory subunit M2)
- MTAP (methylthioadenosine phosphorylase)
- COL7A1 (collagen type VII alpha 1 chain)
- SLC16A3 (solute carrier family 16 member 3)
- TGM2 (transglutaminase 2)
- LRMDA (leucine rich melanocyte differentiation associated)
- RIPK1 (receptor interacting serine/threonine kinase 1)
- CASK (calcium/calmodulin dependent serine protein kinase)
- IPO9 (importin 9)
- EPC2 (enhancer of polycomb 2)
- HEG1 (heart development protein with EGF like domains 1)
- BCAR3 (BCAR3 adaptor protein, NSP family member)
- VEGFC (vascular endothelial growth factor C)
- WNT5B (Wnt family member 5B)
- BRIP1 (BRCA1 interacting DNA helicase 1)
- PRELID2 (PRELI domain containing 2)
- UTRN (utrophin)
- CALD1 (caldesmon 1)
- LAMC1 (laminin subunit gamma 1)
- VGLL3 (vestigial like family member 3)
- FHL2 (four and a half LIM domains 2)
- PALM2AKAP2 (PALM2 and AKAP2 fusion)
- SFPQ (splicing factor proline and glutamine rich)
- PLSCR1 (phospholipid scramblase 1)
- PCF11 (PCF11 cleavage and polyadenylation factor subunit)
- DIAPH3 (diaphanous related formin 3)

Decreased expression (100):
- FTL (ferritin light chain)
- HSPA5 (heat shock protein family A (Hsp70) member 5)
- IGFBP3 (insulin like growth factor binding protein 3)
- HSP90B1 (heat shock protein 90 beta family member 1)
- GAPDH (glyceraldehyde-3-phosphate dehydrogenase)
- UGCG (UDP-glucose ceramide glucosyltransferase)
- FN1 (fibronectin 1)
- PTMA (prothymosin alpha)
- NDRG1 (N-myc downstream regulated 1)
- HLA-B (major histocompatibility complex, class I, B)
- NAMPT (nicotinamide phosphoribosyltransferase)
- DLG1 (discs large MAGUK scaffold protein 1)
- RPL35A (ribosomal protein L35a)
- PDIA3 (protein disulfide isomerase family A member 3)
- VIM (vimentin)
- SLC12A8 (solute carrier family 12 member 8)
- MT2A (metallothionein 2A)
- DEK (DEK proto-oncogene)
- CALR (calreticulin)
- MT1X (metallothionein 1X)
- PABPC1 (poly(A) binding protein cytoplasmic 1)
- ENO1 (enolase 1)
- RPS6 (ribosomal protein S6)
- KPNB1 (karyopherin subunit beta 1)
- CANX (calnexin)
- ABI3BP (ABI family member 3 binding protein)
- TMSB4X (thymosin beta 4 X-linked)
- PLIN2 (perilipin 2)
- TMSB10 (thymosin beta 10)
- PGK1 (phosphoglycerate kinase 1)
- ANXA2 (annexin A2)
- WSB1 (WD repeat and SOCS box containing 1)
- ATP13A3 (ATPase 13A3)
- ANXA1 (annexin A1)
- TPT1 (tumor protein, translationally-controlled 1)
- RLF (RLF zinc finger)
- ARL6IP1 (ARL6 interacting reticulophagy regulator 1)
- TPD52 (tumor protein D52)
- JUN (Jun proto-oncogene, AP-1 transcription factor subunit)
- SLC25A36 (solute carrier family 25 member 36)
- ERO1A (endoplasmic reticulum oxidoreductase 1 alpha)
- S100A6 (S100 calcium binding protein A6)
- CAVIN1 (caveolae associated protein 1)
- NUCKS1 (nuclear casein kinase and cyclin dependent kinase substrate 1)
- RPS8 (ribosomal protein S8)
- RBM39 (RNA binding motif protein 39)
- RPLP2 (ribosomal protein lateral stalk subunit P2)
- MARCKS (myristoylated alanine rich protein kinase C substrate)
- B2M (beta-2-microglobulin)
- ZFR (zinc finger RNA binding protein)
- RAI14 (retinoic acid induced 14)
- FAM162A (family with sequence similarity 162 member A)
- RPL12 (ribosomal protein L12)
- CXCL8 (C-X-C motif chemokine ligand 8)
- TUBB (tubulin beta class I)
- GOLGA4 (golgin A4)
- NPEPPS (aminopeptidase puromycin sensitive)
- ARFGEF2 (ARF guanine nucleotide exchange factor 2)
- RPLP1 (ribosomal protein lateral stalk subunit P1)
- POSTN (periostin)
- MKI67 (marker of proliferation Ki-67)
- BZW1 (basic leucine zipper and W2 domains 1)
- ELL2 (elongation factor for RNA polymerase II 2)
- EIF1 (eukaryotic translation initiation factor 1)
- S100A10 (S100 calcium binding protein A10)
- ARF4 (ARF GTPase 4)
- ADM (adrenomedullin)
- YWHAZ (tyrosine 3-monooxygenase/tryptophan 5-monooxygenase activation protein zeta)
- AHNAK (AHNAK nucleoprotein)
- YWHAB (tyrosine 3-monooxygenase/tryptophan 5-monooxygenase activation protein beta)
- GNAS (GNAS complex locus)
- HMGB1 (high mobility group box 1)
- HLA-E (major histocompatibility complex, class I, E)
- MAP4K5 (mitogen-activated protein kinase kinase kinase kinase 5)
- NUP58 (nucleoporin 58)
- PKM (pyruvate kinase M1/2)
- RAD21 (RAD21 cohesin complex component)
- UBA6 (ubiquitin like modifier activating enzyme 6)
- SF3B2 (splicing factor 3b subunit 2)
- ZNF292 (zinc finger protein 292)
- UBE2V1 (ubiquitin conjugating enzyme E2 V1)
- YEATS2 (YEATS domain containing 2)
- PHACTR1 (phosphatase and actin regulator 1)
- IL1RAP (interleukin 1 receptor accessory protein)
- STK4 (serine/threonine kinase 4)
- MMP12 (matrix metallopeptidase 12)
- BASP1 (brain abundant membrane attached signal protein 1)
- MAP4 (microtubule associated protein 4)
- ARPC2 (actin related protein 2/3 complex subunit 2)
- ABCA1 (ATP binding cassette subfamily A member 1)
- LMAN1 (lectin, mannose binding 1)
- RIOK3 (RIO kinase 3)
- B4GALT5 (beta-1,4-galactosyltransferase 5)
- MTDH (metadherin)
- VDAC1 (voltage dependent anion channel 1)
- RAB6A (RAB6A, member RAS oncogene family)
- USP3 (ubiquitin specific peptidase 3)
- BTG1 (BTG anti-proliferation factor 1)
- IFITM3 (interferon induced transmembrane protein 3)
- RPL26 (ribosomal protein L26)
